Organism: Homo sapiens
Source: Harmonizome dataset CMAP Signatures of Differentially Expressed Genes for Small Molecules
Set type: small molecule perturbation
Association: gene-small molecule associations by differential expression of gene following small molecule perturbation
Measurement: gene expression by microarray

Increased expression (99):
- SLC7A11 (solute carrier family 7 member 11)
- AKR1B10 (aldo-keto reductase family 1 member B10)
- NABP1 (nucleic acid binding protein 1)
- PCOTH (prostate and testis expressed opposite C1QTNF9B and MIPEP)
- HLA-DRB6 (major histocompatibility complex, class II, DR beta 6 (pseudogene))
- IGHMBP2 (immunoglobulin mu DNA binding protein 2)
- SLC4A8 (solute carrier family 4 member 8)
- MMP16 (matrix metallopeptidase 16)
- KMO (kynurenine 3-monooxygenase)
- MTA1 (metastasis associated 1)
- AGMAT (agmatinase (putative))
- RNF125 (ring finger protein 125)
- LDB3 (LIM domain binding 3)
- NKX2-5 (NK2 homeobox 5)
- CD6 (CD6 molecule)
- XRCC4 (X-ray repair cross complementing 4)
- HLCS (holocarboxylase synthetase)
- TBC1D5 (TBC1 domain family member 5)
- MAX (MYC associated transcriptional regulator X)
- FGF20 (fibroblast growth factor 20)
- COL1A2 (collagen type I alpha 2 chain)
- ITGA10 (integrin subunit alpha 10)
- B3GNT4 (UDP-GlcNAc:betaGal beta-1,3-N-acetylglucosaminyltransferase 4)
- WDR76 (WD repeat domain 76)
- BTF3P11 (basic transcription factor 3 pseudogene 11)
- BCL2 (BCL2 apoptosis regulator)
- FGFR4 (fibroblast growth factor receptor 4)
- USB1 (U6 snRNA biogenesis phosphodiesterase 1)
- SCN11A (sodium voltage-gated channel alpha subunit 11)
- WIPI2 (WD repeat domain, phosphoinositide interacting 2)
- MATK (megakaryocyte-associated tyrosine kinase)
- NPY4R (neuropeptide Y receptor Y4)
- RAD54L2 (RAD54 like 2)
- ALS2CL (ALS2 C-terminal like)
- PLCE1 (phospholipase C epsilon 1)
- MBD2 (methyl-CpG binding domain protein 2)
- CHI3L1 (chitinase 3 like 1)
- HP1BP3 (heterochromatin protein 1 binding protein 3)
- RASIP1 (Ras interacting protein 1)
- PCDHGB5 (protocadherin gamma subfamily B, 5)
- POLL (DNA polymerase lambda)
- AK2 (adenylate kinase 2)
- ZMIZ2 (zinc finger MIZ-type containing 2)
- FABP3 (fatty acid binding protein 3)
- LMF2 (lipase maturation factor 2)
- RIC3 (RIC3 acetylcholine receptor chaperone)
- PTPRD (protein tyrosine phosphatase receptor type D)
- RCAN1 (regulator of calcineurin 1)
- ICOSLG (inducible T cell costimulator ligand)
- H1-6 (H1.6 linker histone, cluster member)
- PMFBP1 (polyamine modulated factor 1 binding protein 1)
- NUDT11 (nudix hydrolase 11)
- FNDC3A (fibronectin type III domain containing 3A)
- SCAPER (S-phase cyclin A associated protein in the ER)
- MAP2K5 (mitogen-activated protein kinase kinase 5)
- MST1 (macrophage stimulating 1)
- KANK1 (KN motif and ankyrin repeat domains 1)
- MGAT3 (beta-1,4-mannosyl-glycoprotein 4-beta-N-acetylglucosaminyltransferase)
- G3BP1 (G3BP stress granule assembly factor 1)
- KIF25 (kinesin family member 25)
- CDC25C (cell division cycle 25C)
- CYP4F8 (cytochrome P450 family 4 subfamily F member 8)
- HHAT (hedgehog acyltransferase)
- SULT1B1 (sulfotransferase family 1B member 1)
- THAP3 (THAP domain containing 3)
- FABP6 (fatty acid binding protein 6)
- PDPR (pyruvate dehydrogenase phosphatase regulatory subunit)
- AMACR (alpha-methylacyl-CoA racemase)
- JPH3 (junctophilin 3)
- VDR (vitamin D receptor)
- NOX1 (NADPH oxidase 1)
- CA4 (carbonic anhydrase 4)
- DRC3 (dynein regulatory complex subunit 3)
- RIMS1 (regulating synaptic membrane exocytosis 1)
- DNAI7 (dynein axonemal intermediate chain 7)
- PPP1R14D (protein phosphatase 1 regulatory inhibitor subunit 14D)
- ACOX1 (acyl-CoA oxidase 1)
- CALB2 (calbindin 2)
- TNFRSF8 (TNF receptor superfamily member 8)
- ATN1 (atrophin 1)
- IPO8 (importin 8)
- TBCD (tubulin folding cofactor D)
- CDK13 (cyclin dependent kinase 13)
- SLC15A1 (solute carrier family 15 member 1)
- TNFSF9 (TNF superfamily member 9)
- AMBP (alpha-1-microglobulin/bikunin precursor)
- NREP (neuronal regeneration related protein)
- STX7 (syntaxin 7)
- CXADR (CXADR cell adhesion molecule)
- ATPAF2 (ATP synthase mitochondrial F1 complex assembly factor 2)
- SLC25A30 (solute carrier family 25 member 30)
- PON1 (paraoxonase 1)
- SLC30A3 (solute carrier family 30 member 3)
- EPO (erythropoietin)
- GSK3A (glycogen synthase kinase 3 alpha)
- PAX2 (paired box 2)
- KMT5A (lysine methyltransferase 5A)
- CHST5 (carbohydrate sulfotransferase 5)
- RAB11B (RAB11B, member RAS oncogene family)

Decreased expression (99):
ACAD10, AFAP1, APLP1, ATP11B, AUTS2, C8ORF60, CCDC85C, CD82, CEP70, CLCF1, CLDND1, CNKSR1, COL9A2, COX6A2, CRLF1, CYP26A1, DCAF17, DNAJC28, DONSON, DSCAM, DUSP2, DYNC2H1, DYRK3, DZANK1, EPB41L5,
ERCC6, F3, FAM110B, GPRIN2, GPX2, GRPR, H4C6, HIVEP3, HOXA4, HSD17B8, IL4R, IRF2BP1, ITGA3, JUNB, KIFC1, KLF11, KLHL28, KLHL36, LAMA3, LCP1, LENEP, LGALS3BP, LRP2, LRRC20, LZTS3,
MAGI1, MAPKBP1, MB, MGC12488, MIA2, MMP2, MORC3, MXD3, NALF1, NECAP2, NPFFR1, NUDT18, NUP42, NUP62CL, PACS1, PDE6B, PIP5K1C, PRRG4, PTPN13, RAB11FIP5, RAB36, RASA2, RNF126P1, RNF31, RPGRIP1L,
SAYSD1, SMPDL3B, SPIDR, STEAP3, STON1, SYCP2, TAOK1, TBL1XR1, THNSL1, TIMM50, TPCN1, TRIM5, TUBA3D, UAP1L1, UPK3B, VASH2, VGF, VIM, XRCC3, ZNF16, ZNF212, ZNF219, ZNF365, ZNF668

Gene list: nipecotic acid-6500
